CRCGN016_MCF10A.TP53.M_24H:K15
Homo sapiens, Harmonizome dataset Carcinogenome Chemical Perturbation Carcinogenicity Signatures

1,2-dibromo-3-chloropropane 11.03 um perturbation at 24 h in MCF10A.TP53.M (Carcinogenome)

Set type: small molecule perturbation
Association: gene-small molecule perturbation associations by differential expression of gene following small molecule perturbation
Measurement: gene expression by L1000 assay

Increased expression (11):
CTNNAL1, CXCR4, HMOX1, GATA3, RRS1, ADGRE5, TCFL5, HBA1, CNRIP1, SLC25A13, FGFR4

Decreased expression (9):
- SMNDC1 (survival motor neuron domain containing 1)
- GADD45B (growth arrest and DNA damage inducible beta)
- KIF14 (kinesin family member 14)
- PRPF4 (pre-mRNA splicing tri-snRNP complex factor PRPF4)
- CYCS (cytochrome c, somatic)
- SGK1 (serum/glucocorticoid regulated kinase 1)
- RUSC2 (RUN and SH3 domain containing 2)
- HMG20B (high mobility group 20B)
- RPA3 (replication protein A3)
